GABRE
Homo sapiens, Harmonizome dataset LINCS L1000 CMAP CRISPR Knockout Consensus Signatures

gamma-aminobutyric acid (GABA) A receptor, epsilon. The product of this gene belongs to the ligand-gated ionic channel (TC 1.A.9) family. It encodes the gamma-aminobutyric acid (GABA) A receptor which is a multisubunit chloride channel that mediates the fastest inhibitory synaptic transmission in the central nervous system. This gene encodes an epsilon subunit. It is mapped to chromosome Xq28 in a cluster comprised of genes encoding alpha 3, beta 4 and theta subunits of the same receptor. Alternatively spliced transcript variants have been identified, but only one is thought to encode a protein. [provided by RefSeq, Oct 2008] (NCBI Entrez Gene Database, 2564)

Link: https://ncbi.nlm.nih.gov/gene/2564
Set type: gene perturbation
Association: gene-gene associations by differential expression of gene A following perturbation of gene B
Measurement: gene expression by L1000 assay

Increased expression (250):
SLC38A1, KRT7, CA2, LY6E, PLAAT3, MFAP5, SLC20A1, AMIGO2, PCK1, LAMP5, RTN2, LIMCH1, BAD, SLIT2, ANPEP, SST, THY1, NEAT1, CDC20, GAS1, HOXC6, MIR22HG, MGLL, CGA, BST2,
YTHDF1, KRT8, METRN, SMAD7, FZD2, AURKB, MSLN, DAPK1, ADIRF, PDZD2, FTH1, WASL, EIF4G1, COMP, QPRT, SIK1, COL10A1, UCP2, CD320, PPP1R14B, GREM1, TIMM17B, CCND1, TNNT1, FCHO1,
MUC16, LAMA5, ADGRG2, TAGLN, FBLN2, FBN2, S100A4, CDH11, NLGN4X, EZR, GAREM1, IFIT1, RBM34, DDX3X, PPIF, EEF1A2, PROCR, TWIST1, LGALS1, GSTA1, TMSB15A, TENT4A, TRMT112, WT1, ALDOA,
ISYNA1, CPT1A, BCAR3, DUSP7, PLLP, KIF1A, SDC4, AGRN, ACTN4, TAX1BP3, DSE, NAA15, NR2F6, PCDH17, TNS3, TPBG, ITM2C, PDGFRA, PBLD, CDKN2A, LGALS4, PPP2R2B, BLNK, CYTH1, PAFAH1B1,
REC8, TIMM22, GOLGA8A, SOWAHC, NUDT9, LGR4, PSCA, DUSP5, HNRNPD, TMPRSS4, KRT18, REEP1, BASP1, MMP2, HSPB8, PRKCZ, MN1, PRDX2, DACT1, CXCL14, GAS6, PLCE1, ELAC2, KLF13, ADCY9,
RUNX3, PTPN13, PTGIS, SPRED2, ANXA5, SLC4A4, C9, GNAS, MEIS1, TGFBI, MAEA, ARHGEF40, PDE10A, MAP7, CARD10, SUB1, MTA1, STK10, ISG15, PLK1, MTMR11, TYMS, KLF6, PEG3, CD70,
L1CAM, SCG5, EVA1B, CHD4, INAVA, HELLS, IMPA2, HERC5, MYBL2, SLC29A1, TENM3, ID1, NINJ2, UBE2S, EMP3, DTX4, ADAMTS5, LTBP4, TPPP3, STIP1, PROM1, VAMP1, VPS37B, VGLL3, WWC2,
VCAM1, ANO1, LMNA, GOLIM4, ANXA3, KLF5, DRAM1, RNF167, GNA11, MBL2, PDPK1, NNMT, HAUS3, WDFY3, PUDP, ADAMTS3, PAK6, HSPA8, COX8A, SUPV3L1, MELK, NME3, HNRNPM, HSPA4L, BMP2,
IFI44L, CLIC3, SGK1, POGLUT2, CTSC, EML3, WASHC5, IRF8, PFAS, MMP15, CCDC68, CCNE1, ZNF423, SLC4A2, THOC6, BICC1, CUX1, SLCO4A1, TACC3, CRIP2, MAB21L2, HIC2, AMOTL2, KANK2, EIF5A,
CCNA2, PWWP3A, VPS72, MYRF, XAF1, LRRFIP1, PDE1A, SCGB2A2, SV2C, MOK, CSK, CYP27B1, MAGEA1, PXMP2, AKAP8, NLRP2, RAP1GAP2, NDUFV1, INSR, TFRC, LY6H, PPP1CA, SFXN3, FIP1L1, GPR20

Decreased expression (250):
LTF, TACSTD2, CSTA, CHAC1, S100A7, KRT15, S100A9, LEF1, S100A8, STEAP1, ACP3, PI3, LCN2, TNFSF10, TPD52L1, SVIL, KRT5, KDM5D, PRAME, CXCL8, KRT6A, FABP5, TARBP1, LPAR6, TUBB2A,
CHI3L2, SRPX, SPRR1B, GIMAP4, EIF1AY, NEBL, MMP12, NRN1, SSBP2, DCT, ERAP2, SAT1, EPCAM, VSNL1, NIBAN1, TMEM158, MAOA, LMOD1, CALML3, CCL20, QPCT, CXCL1, RPA2, CD2, LTBP1,
GIMAP6, FXYD3, TRIB2, SLC5A6, COG7, TYR, BCL2A1, CEMIP, CDH3, SCD5, ID4, KRT13, CXCL5, ITM2A, CD3E, LCK, RAD23B, NELL2, ALOX5AP, CD3D, PDZK1IP1, CSGALNACT1, SELL, KYNU, ATP2B4,
GYPC, IPO13, MMP7, RNF144A, TCEAL1, A2M, RGS10, PKIG, NMRK1, KLK3, ARHGEF3, OPHN1, CPA3, GJA1, NAMPT, GASK1B, TSPAN7, TRIOBP, ICA1, IL2RG, CXADR, HLA-F-AS1, RAB25, MALL, RHOB,
CA14, COCH, GABRP, RNF43, PMEL, CD52, CAMK2N1, SCN3A, GIMAP5, BACH2, SPRR1A, ZNF430, TP63, RGS17, BCL11B, PRKCQ, ATP5PD, ISG20, COL4A5, LY6D, SPRR2B, PLCB1, MSMB, CNN1, LMO3,
WIF1, SCEL, TYRP1, DARS1, GNS, NDRG2, SORT1, ALDH5A1, MYBPC1, HSPG2, AKAP12, TCTA, BCL11A, CHPT1, ABLIM1, SH3GLB1, MYB, SORD, CCNB1IP1, SPINK5, GPM6B, WFDC1, KRCC1, HIRA, CUL4B,
HLA-B, BCAS3, COG5, HDDC2, KRT1, STC1, JARID2, PIK3IP1, KCNMB1, CEACAM1, JAG1, ITK, FCER1A, CRYBG1, MT1X, FEM1C, CTNNB1, CTSH, SPRR3, PRUNE2, SYT1, RCAN1, MRPL40, PRKCH, IRF6,
SHROOM2, TFDP2, SERPINB3, CCR7, LTA4H, NIPSNAP1, YWHAH, MAP4K4, CHP1, PGD, ZBTB16, FGGY, MME, FZD6, KRT6B, CD1A, APOC2, TCEAL4, KLK2, COL1A2, TGM2, ZNF652, FCMR, AKT3, ACTG2,
TSPAN31, KIT, DEFB4A, NOX1, GALC, SERINC5, CDC42, TSPAN6, UFD1, MRPL33, MLPH, IKBKE, WASF2, CD27, BEX3, PRKACB, RASGRP1, VLDLR, CTSG, TRMT2B, CXCL3, DPH5, PCP4, FMO4, CEACAM6,
LY96, SMAGP, LCP1, GCA, EPS8, RNASE3, LTB, GCFC2, LCP2, SMS, RUBCNL, RLN1, MMP8, SERPINA3, RNASE6, ASNS, DHRS9, HSPB6, MGP, CASC3, RSL1D1, SLC12A6, APOL2, MYO5A, PPM1H
